Bisphenol A 6623 human GSE17624 sample 2653
Homo sapiens, Enrichr library Drug Perturbations from GEO

Study: GSE17624
Set type: genes differentially expressed after treatment with a drug or compound
Resource: http://www.ncbi.nlm.nih.gov/geo/

Up-regulated or higher (377):
DPM1, MEA1, ACADVL, CCN1, HLA-B, CEBPB, TMEM106C, RPL36AL, TUBB3, EPCAM, DSTN, POLR2H, DUSP6, AKR1C3, SLC38A1, RAI14, CHMP2B, SEPTIN10, KRTCAP2, SRPRB, TRIP12, IMP4, CCT7, RSL24D1, MRPL33,
TMEM109, SSR2, RXYLT1, BOLA2, ETFA, SHLD2, ALDH1A3, EBNA1BP2, CYSTM1, ORMDL2, HNRNPA1L2, EIF6, TXN, TFRC, SND1, UBE2M, MT1H, RFC4, MRPS23, GSR, CSRP1, SRP54, SUMO4, CPNE3, NELFCD,
ODC1, ANXA2, CTSL, ATG101, OIP5, H1-2, GNL3, ARPC1A, SCD, THBS1, TOMM6, PRPF8, RPL26L1, SRP19, DDX47, SLC25A33, SNX7, EMC4, DDX18, MNX1, MRPS24, SBDS, TAGLN2, SRA1, SERF2,
CIAO2B, ATP6V0D1, KDELR3, SLC7A11, GGCT, NEU1, DRAP1, SNRPC, EIF4A2, CLK2, UBE2D2, PTMAP5, INSIG1, NSA2, BSG, TMBIM6, POM121C, MRPL32, MLEC, CYP1B1, HMGN2, TPD52L1, GET1, S100A16, WDR45B,
RIPK4, GTF2B, RPLP0, SNU13, IDI1, FSAF1, TSKU, TFPI2, TOMM5, TIMMDC1, TNNC1, NDUFA8, GSTP1, EGR1, PTRH2, BAG3, ARRDC4, TMEM97, MYC, SDC4, NAA38, LARP1, GAPDH, IMPA2, DAP,
BCAS2, RPL23A, NHERF1, MALAT1, TOMM7, UQCRH, DSP, DKC1, LGALS3, ACTR10, PODXL, PTS, FDPS, MEST, PIK3R3, CHCHD1, PCBP1, TGFA, TMEM258, PIM3, ROMO1, NAP1L4, SEC13, SLC25A6, UGCG,
SNHG8, SS18L2, GJB2, UBAC2, ATP5MF, CCT6A, CCT2, SNHG32, EIF5, PRMT5, UBE4A, ANAPC11, DDX24, MYBL2, REEP5, PAPSS1, NAE1, ALKBH2, IMPDH2, NOL7, LSM7, C14orf119, TAGLN, MT-ND6, MT1HL1,
CENPW, UBE2K, RPP40, PPIB, LGALS1, UBC, LRRC59, SLC71A3P, TOMM20, FHL2, ATF4, XPOT, TUBG1, RPA3, SNRPD1, CIAO2A, ST14, NBPF14, SLC16A14, MRPL36, DNAJC3, USO1, SLC3A2, ELOB, SEC11A,
BZW1, FAM174A, TIPARP, CA2, MCM7, LOC100505650, H3P6, RPL11, MRPL17, SLC9A6, PEG10, MOAP1, DHX15, NME1-NME2, PLPP2, RPS27, ACLY, IER2, CA12, KAZN, BOLA3, SNRPA, NUP37, EPDR1, NOP2,
IMMT, UPP1, ARCN1, FTH1, PNPT1, CTNNA1, ADRM1, SSB, BASP1, DDX21, DHX9, SHMT2, NUS1, NAT10, NCOA4, ARF4, ID1, PSMD8, EIF1, GABARAPL2, EIF3E, ACTB, AMD1, PLEKHA1, FABP5,
SMN2, PTMA, PKIG, EIF4B, PDCD10, PSMA4, FGFBP1, MTIF2, RACK1, SNRPF, TXNRD1, COX14, DEPTOR, ADIPOR1, VOPP1, PPIL3, SNX9, NDUFS2, TRIM25, FBL, ADIPOR2, TTC3, SNRNP25, DEGS1, MANF,
CD9, EIF2B1, PHB1, HSBP1, HSPE1, GNL2, GSAP, PSAP, UBE2H, CYP1A1, NBPF15, RBBP8, G0S2, TMEM192, LAPTM4A, SINHCAF, TTC1, FARSA, PEDS1, EIF4G1, RPL32, HSPB1, DHCR7, MT1X, TMSB4X,
ACTR2, NRIP1, RPS17, GOLPH3, STT3A, PRXL2C, NDUFB3, TACSTD2, RPN2, IGFBP6, FOXD1, HLA-C, RPS18, LYSMD2, SEC31B, DENND10P1, CLDN7, MAT2A, BLTP2, PREB, GLB1, MARCKSL1, TSG101, EBPL, CRISPLD1,
NCBP2, ULBP2, SELENOK, UBE2T, SERTAD2, NDUFV2, SOX17, POMGNT2, SMIM26, RPL3, IFRD2, NOP10, KRT80, SRXN1, SEM1, ERCC3, CS, RBX1, NOB1, UBL5, DHRS3, PSMA7, STRAP, HSP90AB1, RPL9,
HSPA5, SNX6, COX6A1, NUTF2, CGRRF1, IARS1, C19orf53, TXNDC5, ID3, MRPL37, LOC100510649, SNHG15, SNHG6, RIOK1, PSMC4, H4C3, PDHB, HERPUD1, PRKCI, MKNK2, AKR1B1, MYO18A, SLC7A5, ZNF415, METTL23,
SNHG1, HEXB

Down-regulated or lower (223):
ABHD3, ACTN4, ADI1, ALDOA, AMOTL2, ANP32B, ANXA1, ANXA5, ASF1B, ASS1, ATP1A1, ATP1B1, ATP5F1B, ATP5MJ, ATP5MK, ATP6V0E2, ATP6V1F, BCLAF1, BEX3, CALR, CAPNS1, CBFB, CCDC47, CCNG1, CCNI,
CCT4, CD63, CD81, CD82, CDK2AP1, CEP55, CERS2, CHKB, CKS2, CNBP, COX5B, COX6B1, COX6C, COX7A2, COX7A2L, COX7B, COX7C, COX8A, COXFA4, CTNNB1, CWC15, CXXC5, CYFIP1, DBI, DCAF6,
DCTN3, DEK, DGCR6L, DYNLL1, EEF1A1, EEF1B2, EEF2, EFNB2, EIF2AK1, EIF4H, EIF5A, EMX2, ENO1, EPHX1, ERH, FGF18, FTL, GABARAP, GRHL2, H2AC19, H2AZ1, H2BC12, HIF1A, HIGD1A, HINT2,
HMGB1, HMGB2, HNRNPA1P10, HNRNPA3, HNRNPK, HNRNPR, HOXB7, IARS2, IGFBP2, IGFBP3, ITGAV, ITM2B, ITPA, JTB, KIAA1143, KRT18, LAMA5, LAPTM4B, LMNB1, LUZP6, MAL2, MCM3, MLF2, MMADHC, MRFAP1,
MRPL3, MRPL51, MSN, MT-ATP6, MT-CO1, MT-CO2, MT-CO3, MT-ND2, MT-ND3, MT-ND4, MTA1, MTCH1, MYL12A, NAXE, NCKAP1, NDRG1, NDUFA1, NDUFA12, NDUFA5, NDUFB4, NDUFC1, NDUFS5, NEDD1, NUAK1, NUCLEOLIN,
PABPC1, PABPC3, PCNP, PDIA6, PDLIM1, PFN1, PFN2, PHC1, PKM, PLK2, PLS3, PLXNB2, POP5, PPDPF, PPP2R1A, PRDX1, PRDX4, PRPF39, PSAT1, PSMB6, PSMC2, PTGES3, PTTG1, RAB5IF, RACGAP1,
RAD51AP1, REEP4, RHOC, RPL13AP6, RPL17, RPL22L1, RPL23, RPL24, RPL34, RPL36A, RPL39, RPL6, RPL7, RPL7A, RPL8, RPN1, RPS20, RPS24, RPS27A, RPS8, S100A10, S100A11, S100A6, SACK1D, SCOC,
SDCBP, SELENOF, SEMA3C, SET, SF3B4, SKA2, SKP1, SLC25A3, SLC25A5, SLIRP, SMNDC1, SNRPB2, SOD1, SPCS1, SRP14, SRP9, SRSF9, TCEAL9, TGFBR2, THAP12, TM9SF2, TMED2, TMEM126A, TMSB10, TMX1,
TNFAIP2, TPI1, TPT1, TSPAN1, TSPAN13, TSPAN3, TUBB, TUBB4B, TUSC1, TYMS, UBA3, UBE2E1, UBE2E3, UQCRFS1, USP5, VDAC2, YBX1, YWHAB, YWHAG, YWHAZ, ZCCHC8, ZDHHC20, ZWINT
